Gene set: diprophylline-5482
Species: Homo sapiens
Database: Harmonizome dataset CMAP Signatures of Differentially Expressed Genes for Small Molecules
Set type: small molecule perturbation
Association: gene-small molecule associations by differential expression of gene following small molecule perturbation
Measurement: gene expression by microarray

Increased expression (96):
VN1R1, CD58, TNFRSF10B, DRD2, PPP2R3A, CR1, RALGDS, ZNF204P, IGLJ3, TNFSF10, LINC00260, HTR1D, COA1, NOL12, LSP1, SCG2, GAL, NFX1, TSSK2, RASL10A, RERE, CACNB4, GAS7, MTMR2, WDR76,
HLA-DMA, ZC3H13, IFIT1, GRM4, BAIAP3, KDM8, SIRPB1, IL4R, RBFOX1, BTF3P11, DNAL4, OAS2, IFI6, STAT1, NPHP1, UNC119, CRYGB, ISG15, IFIT5, LYL1, RIMS1, CABYR, LRP12, TAF6L, KLK8,
IFITM1, RBM26, EXOC7, GAP43, PRKAR2A, TMPRSS3, CXCL8, CCNO, CD247, INPP4A, CEP112, CSF1, VAV2, TRIM25, RHOT2, ASCL1, CD79A, OGFR, CPNE7, ARHGEF11, IRF9, STAT5B, TAOK2, MANBA, CSF1R,
POU2F2, CHRNB1, SIX3, PRPF31, GPR25, MAN2A2, CD52, GPC4, ASPSCR1, COPE, BTBD7, NSD2, HFE, SIRT3, SULT4A1, GSTP1, CASP4, ITGB3, SLC1A1, ELP6, EVI5

Decreased expression (100):
- FURIN (furin, paired basic amino acid cleaving enzyme)
- ENO2 (enolase 2)
- KIF13B (kinesin family member 13B)
- PLEKHA6 (pleckstrin homology domain containing A6)
- SLC36A1 (solute carrier family 36 member 1)
- SLC17A5 (solute carrier family 17 member 5)
- CCNJ (cyclin J)
- A1CF (APOBEC1 complementation factor)
- PTDSS2 (phosphatidylserine synthase 2)
- LAMA3 (laminin subunit alpha 3)
- WLS (Wnt ligand secretion mediator)
- TNNT1 (troponin T1, slow skeletal type)
- THAP7 (THAP domain containing 7)
- PYCR3 (pyrroline-5-carboxylate reductase 3)
- CTC1 (CST telomere replication complex component 1)
- SCAI (suppressor of cancer cell invasion)
- LRCH1 (leucine rich repeats and calponin homology domain containing 1)
- GSTCD (glutathione S-transferase C-terminal domain containing)
- RNF123 (ring finger protein 123)
- IRF6 (interferon regulatory factor 6)
- PLEKHO2 (pleckstrin homology domain containing O2)
- DFFB (DNA fragmentation factor subunit beta)
- C6orf47 (chromosome 6 open reading frame 47)
- APBB3 (amyloid beta precursor protein binding family B member 3)
- PIGH (phosphatidylinositol glycan anchor biosynthesis class H)
- TMEM62 (transmembrane protein 62)
- CRLF1 (cytokine receptor like factor 1)
- PIM2 (Pim-2 proto-oncogene, serine/threonine kinase)
- RFTN1 (raftlin, lipid raft linker 1)
- MAPKBP1 (mitogen-activated protein kinase binding protein 1)
- EAF2 (ELL associated factor 2)
- SUZ12P1 (SUZ12 pseudogene 1)
- ITGA3 (integrin subunit alpha 3)
- NUP42 (nucleoporin 42)
- AARSD1 (alanyl-tRNA synthetase domain containing 1)
- TRAIP (TRAF interacting protein)
- IPO13 (importin 13)
- SULT2B1 (sulfotransferase family 2B member 1)
- SUSD4 (sushi domain containing 4)
- NRGN (neurogranin)
- PRSS22 (serine protease 22)
- SULT1E1 (sulfotransferase family 1E member 1)
- RASA2 (RAS p21 protein activator 2)
- ARSB (arylsulfatase B)
- BMAL2 (basic helix-loop-helix ARNT like 2)
- SHARPIN (SHANK associated RH domain interactor)
- RPAP1 (RNA polymerase II associated protein 1)
- MDN1 (midasin AAA ATPase 1)
- MBNL3 (muscleblind like splicing regulator 3)
- PRODH (proline dehydrogenase 1)
- CLCN2 (chloride voltage-gated channel 2)
- FBXO31 (F-box protein 31)
- ZNF34 (zinc finger protein 34)
- LY6G5C (lymphocyte antigen 6 family member G5C)
- KLC2 (kinesin light chain 2)
- ERCC5 (ERCC excision repair 5, endonuclease)
- ADTRP (androgen dependent TFPI regulating protein)
- CENPO (centromere protein O)
- ZC3H3 (zinc finger CCCH-type containing 3)
- ASPHD1 (aspartate beta-hydroxylase domain containing 1)
- EXOC5 (exocyst complex component 5)
- RNH1 (ribonuclease/angiogenin inhibitor 1)
- ELOVL4 (ELOVL fatty acid elongase 4)
- IRAK4 (interleukin 1 receptor associated kinase 4)
- RHPN1-AS1 (RHPN1 antisense RNA 1)
- SGTA (small glutamine rich tetratricopeptide repeat co-chaperone alpha)
- CIRSR (corepressor of RBPJ and splicing regulator)
- ERN2 (endoplasmic reticulum to nucleus signaling 2)
- DGKE (diacylglycerol kinase epsilon)
- B3GNT2 (UDP-GlcNAc:betaGal beta-1,3-N-acetylglucosaminyltransferase 2)
- USB1 (U6 snRNA biogenesis phosphodiesterase 1)
- ACAD10 (acyl-CoA dehydrogenase family member 10)
- WDR4 (WDR4 tRNA N7-guanosine methyltransferase non-catalytic subunit)
- MTERF4 (mitochondrial transcription termination factor 4)
- STX1A (syntaxin 1A)
- ERMAP (erythroblast membrane associated protein (Scianna blood group))
- STK16 (serine/threonine kinase 16)
- ZC3H12A (zinc finger CCCH-type containing 12A)
- RPH3AL (rabphilin 3A like (without C2 domains))
- KDM5C (lysine demethylase 5C)
- IL17RA (interleukin 17 receptor A)
- VPS11 (VPS11 core subunit of CORVET and HOPS complexes)
- F3 (coagulation factor III, tissue factor)
- RPRM (reprimo, TP53 dependent G2 arrest mediator homolog)
- PLCXD1 (phosphatidylinositol specific phospholipase C X domain containing 1)
- SP140L (SP140 like nuclear body protein)
- POPDC3 (popeye domain cAMP effector 3)
- POLL (DNA polymerase lambda)
- SPINK5 (serine peptidase inhibitor Kazal type 5)
- LRP2 (LDL receptor related protein 2)
- CDK5RAP2 (CDK5 regulatory subunit associated protein 2)
- ZNF862 (zinc finger protein 862)
- LAMB2 (laminin subunit beta 2)
- CHST7 (carbohydrate sulfotransferase 7)
- ZNF74 (zinc finger protein 74)
- CXADR (CXADR cell adhesion molecule)
- SLC46A3 (solute carrier family 46 member 3)
- TAP1 (transporter 1, ATP binding cassette subfamily B member)
- ADGRG2 (adhesion G protein-coupled receptor G2)
- ZNF41 (zinc finger protein 41)
